# Zileuton_SW 1088

Organism: Homo sapiens
Source: Harmonizome dataset Tahoe Therapeutics Tahoe 100M Perturbation Atlas
Set type: drug perturbation
Association: gene-drug perturbation associations by differential expression of gene following drug perturbation
Measurement: gene expression by RNA-seq

Zileuton perturbation in SW 1088 cell line (Tahoe Therapeutics)

Increased expression (100):
MT2A TOP2A HYCC1 SPARC FTH1 VIM ANLN HLA-B ARL6IP1 B2M STC1 AKAP12 CENPE WASF2 HMMR NAV2 SERPINE1 SSH1 ERBIN GAPDH JMJD1C CENPF POTEF HLA-A SKIC3
IL6 MKI67 UBC GOLGA4 MATR3 SLC4A7 TPX2 STAT3 TENT5A PDIA3 RICTOR AKAP9 SCAF11 ENO2 CIRSR ATP13A3 NR3C1 PGM3 SRRM2 SEPTIN2 HJURP DNPEP CYB5R3 RACK1 KTN1
SCARB2 IBTK ARRDC3 CKAP2 MYADM YEATS2 TMEM158 ASPM PTPN1 TNIP1 GOLGB1 TIMP1 TMED5 CCDC88A AVL9 SEC24A DCAF7 NEDD4L BRD8 NKTR ANKRD36 TMEM165 P4HA1 MTPN PHLDA1
BAZ2A RTN4 TRRAP S100A10 ABL1 YWHAQ MAP3K5 ANTXR2 FOSL1 KIF5B TAPBP GPAT3 NT5C2 CDK19 GAS2L3 N4BP2L2 RERE UBR3 LYSMD3 PCMT1 PRR11 ANKRD28 ANKIB1 NUCKS1 LHFPL2

Decreased expression (100):
- IGFBP3 (insulin like growth factor binding protein 3)
- COL6A3 (collagen type VI alpha 3 chain)
- HSPA5 (heat shock protein family A (Hsp70) member 5)
- PSD3 (pleckstrin and Sec7 domain containing 3)
- CALD1 (caldesmon 1)
- EXT1 (exostosin glycosyltransferase 1)
- COL1A1 (collagen type I alpha 1 chain)
- CAV1 (caveolin 1)
- KCNMA1 (potassium calcium-activated channel subfamily M alpha 1)
- TIMP3 (TIMP metallopeptidase inhibitor 3)
- VCL (vinculin)
- NRXN3 (neurexin 3)
- DST (dystonin)
- HNRNPA2B1 (heterogeneous nuclear ribonucleoprotein A2/B1)
- MYH9 (myosin heavy chain 9)
- AHNAK (AHNAK nucleoprotein)
- GBE1 (1,4-alpha-glucan branching enzyme 1)
- PLOD2 (procollagen-lysine,2-oxoglutarate 5-dioxygenase 2)
- CALU (calumenin)
- TMSB10 (thymosin beta 10)
- PGK1 (phosphoglycerate kinase 1)
- PDLIM5 (PDZ and LIM domain 5)
- ZSWIM6 (zinc finger SWIM-type containing 6)
- HILPDA (hypoxia inducible lipid droplet associated)
- ZFAND3 (zinc finger AN1-type containing 3)
- CDH13 (cadherin 13)
- MACF1 (microtubule actin crosslinking factor 1)
- F3 (coagulation factor III, tissue factor)
- DPYD (dihydropyrimidine dehydrogenase)
- FN1 (fibronectin 1)
- SOD2 (superoxide dismutase 2)
- HSP90AA1 (heat shock protein 90 alpha family class A member 1)
- TNS3 (tensin 3)
- KAZN (kazrin, periplakin interacting protein)
- ASCC3 (activating signal cointegrator 1 complex subunit 3)
- ACTG1 (actin gamma 1)
- SERPINE2 (serpin family E member 2)
- MYOF (myoferlin)
- CADM1 (cell adhesion molecule 1)
- TRA2A (transformer 2 alpha homolog)
- PABPC1 (poly(A) binding protein cytoplasmic 1)
- TTC3 (tetratricopeptide repeat domain 3)
- PDPK1 (3-phosphoinositide dependent protein kinase 1)
- GLIS3 (GLIS family zinc finger 3)
- NDRG1 (N-myc downstream regulated 1)
- DNAH11 (dynein axonemal heavy chain 11)
- PTPRK (protein tyrosine phosphatase receptor type K)
- SAMD4A (sterile alpha motif domain containing 4A)
- PTMA (prothymosin alpha)
- FUS (FUS DNA/RNA binding protein)
- IGFBP5 (insulin like growth factor binding protein 5)
- ERO1A (endoplasmic reticulum oxidoreductase 1 alpha)
- COL1A2 (collagen type I alpha 2 chain)
- CAVIN1 (caveolae associated protein 1)
- CANX (calnexin)
- RBFOX2 (RNA binding fox-1 homolog 2)
- ADM (adrenomedullin)
- ANKRD12 (ankyrin repeat domain 12)
- CALR (calreticulin)
- SQSTM1 (sequestosome 1)
- SPDYA (speedy/RINGO cell cycle regulator family member A)
- TRIO (trio Rho guanine nucleotide exchange factor)
- MEF2A (myocyte enhancer factor 2A)
- COL7A1 (collagen type VII alpha 1 chain)
- MARCHF6 (membrane associated ring-CH-type finger 6)
- KDM3A (lysine demethylase 3A)
- GNAS (GNAS complex locus)
- RBMS3 (RNA binding motif single stranded interacting protein 3)
- SSBP2 (single stranded DNA binding protein 2)
- MBD5 (methyl-CpG binding domain protein 5)
- LRRFIP1 (LRR binding FLII interacting protein 1)
- RPS6KC1 (ribosomal protein S6 kinase C1)
- HIPK2 (homeodomain interacting protein kinase 2)
- AGAP1 (ArfGAP with GTPase domain, ankyrin repeat and PH domain 1)
- TFPI (tissue factor pathway inhibitor)
- TPI1 (triosephosphate isomerase 1)
- RAD51B (RAD51 paralog B)
- DCBLD2 (discoidin, CUB and LCCL domain containing 2)
- FRMD4A (FERM domain containing 4A)
- CSDE1 (cold shock domain containing E1)
- BRD4 (bromodomain containing 4)
- LMNA (lamin A/C)
- LOX (lysyl oxidase)
- NABP1 (nucleic acid binding protein 1)
- RAB7A (RAB7A, member RAS oncogene family)
- UBR4 (ubiquitin protein ligase E3 component n-recognin 4)
- WSB1 (WD repeat and SOCS box containing 1)
- GLS2 (glutaminase 2)
- ATXN1 (ataxin 1)
- MICAL2 (microtubule associated monooxygenase, calponin and LIM domain containing 2)
- PRKCA (protein kinase C alpha)
- RBM39 (RNA binding motif protein 39)
- UBR5 (ubiquitin protein ligase E3 component n-recognin 5)
- YWHAE (tyrosine 3-monooxygenase/tryptophan 5-monooxygenase activation protein epsilon)
- PJA2 (praja ring finger ubiquitin ligase 2)
- PPP1CB (protein phosphatase 1 catalytic subunit beta)
- MKLN1 (muskelin 1)
- RAB1A (RAB1A, member RAS oncogene family)
- ANXA2 (annexin A2)
- TNNC1 (troponin C1, slow skeletal and cardiac type)
